Organism: Homo sapiens
Source: Enrichr library Proteomics Drug Atlas 2023
Set type: proteins whose abundance changes after treatment with a compound
Resource: https://www.nature.com/articles/s41587-022-01539-0

Up-regulated or higher (148):
ABLIM3 AGPAT4 AK4 ALDOA ALDOC ANGPTL4 BCAR3 BCKDK CALU CCDC158 CCN1 CCN2 CD58 CHRD CLTA CNPY3 COL12A1 COL14A1 COL18A1 COQ10B COQ5 COQ7 CPA4 CSRNP1 DAP
DBI DCBLD1 DEGS1 DLST DOHH DPYSL2 DUSP4 EFHD2 EFNB2 EGLN1 ELOVL6 ENO2 EPS8L1 ERH ERRFI1 F2 FAM107B FAM162A FANCC FOSB FOSL2 FXN GBE1 GCSH GDF15
GGACT GPI HBA1 HELB HIVEP3 HK2 IFRD1 IQGAP2 IREB2 ITGA2 JAG1 JUN KDELR1 KDM3A KDM4B KIAA1210 KLF4 KMT2E LAMB3 LAMC2 LAP3 LDHA LDLR LGALS1 LGALS8
LMAN1 LMOD1 LRP1 MAFF MCFD2 MED8 MFAP3L MTG2 MTPN MXRA7 MYH15 MYL3 NDRG1 NENF NFATC2 NIBAN1 NLRC3 NR1D1 NRP1 NUCB1 NUCB2 P4HA1 P4HA2 PCGF3 PDCD4
PDK1 PDK2 PDK3 PEX19 PFKFB1 PFKFB4 PGK2 PLAU PLAUR PLOD1 PLOD2 PPP1R15A PRG4 PRRG1 RAET1G RARA RPE RTN1 S100A10 SCARB2 SDHAF4 SEMA7A SERPINE1 SGO1 SIX5
SLC1A1 SLC2A1 SLC2A3 SLC35B1 SPAG17 STMN1 STMN2 TACSTD2 TGM2 TMEM109 TMEM245 TPM1 TRAM1 TRIB3 TSPAN3 UPP1 VIM VKORC1 VTN WNT16 WWC2 ZFP36L1 ZNF292

Down-regulated or lower (145):
- ADCY10 (adenylate cyclase 10)
- ARHGEF39 (Rho guanine nucleotide exchange factor 39)
- ARID5B (AT-rich interaction domain 5B)
- ASNSD1 (asparagine synthetase domain containing 1)
- ASPHD2 (aspartate beta-hydroxylase domain containing 2)
- ATF6B (activating transcription factor 6 beta)
- ATXN2 (ataxin 2)
- BCOR (BCL6 corepressor)
- BUB1 (BUB1 mitotic checkpoint serine/threonine kinase)
- CCDC170 (coiled-coil domain containing 170)
- CCN3 (cellular communication network factor 3)
- CCND1 (cyclin D1)
- CCNF (cyclin F)
- CCSER2 (coiled-coil serine rich protein 2)
- CDC25B (cell division cycle 25B)
- CDK18 (cyclin dependent kinase 18)
- CDK5RAP1 (CDK5RAP1 mitochondrial tRNA methylthiotransferase)
- CEP70 (centrosomal protein 70)
- CIAO3 (cytosolic iron-sulfur assembly component 3)
- CISD1 (CDGSH iron sulfur domain 1)
- CISD3 (CDGSH iron sulfur domain 3)
- CIZ1 (CDKN1A interacting zinc finger protein 1)
- COA5 (cytochrome c oxidase assembly factor 5)
- CXXC5 (CXXC finger protein 5)
- DDX11 (DEAD/H-box helicase 11)
- DPH1 (diphthamide biosynthesis 1)
- DUSP7 (dual specificity phosphatase 7)
- EIF2AK1 (eukaryotic translation initiation factor 2 alpha kinase 1)
- ELP2 (elongator acetyltransferase complex subunit 2)
- ELP3 (elongator acetyltransferase complex subunit 3)
- ENTPD7 (ectonucleoside triphosphate diphosphohydrolase 7)
- ETFDH (electron transfer flavoprotein dehydrogenase)
- EVI5L (ecotropic viral integration site 5 like)
- FAT4 (FAT atypical cadherin 4)
- FDX1 (ferredoxin 1)
- FECH (ferrochelatase)
- FTH1 (ferritin heavy chain 1)
- GIN1 (gypsy retrotransposon integrase 1)
- GLT8D1 (glycosyltransferase 8 domain containing 1)
- HYLS1 (HYLS1 centriolar and ciliogenesis associated)
- IGFBP6 (insulin like growth factor binding protein 6)
- IVNS1ABP (influenza virus NS1A binding protein)
- JRK (Jrk helix-turn-helix protein)
- KCNK5 (potassium two pore domain channel subfamily K member 5)
- KIAA0825 (KIAA0825)
- KLHL21 (kelch like family member 21)
- KMT2B (lysine methyltransferase 2B)
- LIAS (lipoic acid synthetase)
- LRRC58 (leucine rich repeat containing 58)
- LTV1 (LTV1 ribosome biogenesis factor)
- M1AP (meiosis 1 associated protein)
- MAGEF1 (MAGE family member F1)
- MAK16 (MAK16 homolog)
- MARCHF7 (membrane associated ring-CH-type finger 7)
- MARK2 (microtubule affinity regulating kinase 2)
- MCRIP2 (MAPK regulated corepressor interacting protein 2)
- METRN (meteorin, glial cell differentiation regulator)
- METTL17 (methyltransferase like 17)
- MIEF2 (mitochondrial elongation factor 2)
- MKS1 (MKS transition zone complex subunit 1)
- MRPL16 (mitochondrial ribosomal protein L16)
- MRPS12 (mitochondrial ribosomal protein S12)
- MRPS18B (mitochondrial ribosomal protein S18B)
- MRPS18C (mitochondrial ribosomal protein S18C)
- MRPS21 (mitochondrial ribosomal protein S21)
- MT2A (metallothionein 2A)
- MUTYH (mutY DNA glycosylase)
- MYC (MYC proto-oncogene, bHLH transcription factor)
- MYH2 (myosin heavy chain 2)
- N4BP2L2 (NEDD4 binding protein 2 like 2)
- NDUFA12 (NADH:ubiquinone oxidoreductase subunit A12)
- NDUFA2 (NADH:ubiquinone oxidoreductase subunit A2)
- NDUFA7 (NADH:ubiquinone oxidoreductase subunit A7)
- NDUFB8 (NADH:ubiquinone oxidoreductase subunit B8)
- NDUFS1 (NADH:ubiquinone oxidoreductase core subunit S1)
- NDUFS4 (NADH:ubiquinone oxidoreductase subunit S4)
- NDUFS5 (NADH:ubiquinone oxidoreductase subunit S5)
- NDUFS7 (NADH:ubiquinone oxidoreductase core subunit S7)
- NDUFS8 (NADH:ubiquinone oxidoreductase core subunit S8)
- NDUFV1 (NADH:ubiquinone oxidoreductase core subunit V1)
- NMNAT3 (nicotinamide nucleotide adenylyltransferase 3)
- NRIP1 (nuclear receptor interacting protein 1)
- NTHL1 (nth like DNA glycosylase 1)
- OBSL1 (obscurin like cytoskeletal adaptor 1)
- ODC1 (ornithine decarboxylase 1)
- ORC1 (origin recognition complex subunit 1)
- OTUD5 (OTU deubiquitinase 5)
- PACSIN1 (protein kinase C and casein kinase substrate in neurons 1)
- PNKD (PNKD metallo-beta-lactamase domain containing)
- POLD1 (DNA polymerase delta 1, catalytic subunit)
- POLD2 (DNA polymerase delta 2, accessory subunit)
- POLE (DNA polymerase epsilon, catalytic subunit)
- POLE2 (DNA polymerase epsilon 2, accessory subunit)
- POLR3C (RNA polymerase III subunit C)
- POLR3F (RNA polymerase III subunit F)
- POLR3G (RNA polymerase III subunit G)
- PPAT (phosphoribosyl pyrophosphate amidotransferase)
- PRAME (PRAME nuclear receptor transcriptional regulator)
- PRELID1 (PRELI domain containing 1)
- PREX1 (phosphatidylinositol-3,4,5-trisphosphate dependent Rac exchange factor 1)
- PRICKLE3 (prickle planar cell polarity protein 3)
- PRIM2 (DNA primase subunit 2)
- PSRC1 (proline and serine rich coiled-coil 1)
- RBIS (ribosomal biogenesis factor)
- RLIM (ring finger protein, LIM domain interacting)
- RNF145 (ring finger protein 145)
- RNF19A (ring finger protein 19A, RBR E3 ubiquitin protein ligase)
- RNF4 (ring finger protein 4)
- RTEL1 (regulator of telomere elongation helicase 1)
- RTL6 (retrotransposon Gag like 6)
- SCAND1 (SCAN domain containing 1)
- SCLT1 (sodium channel and clathrin linker 1)
- SDE2 (spliceosome associated SDE2)
- SDHB (succinate dehydrogenase complex iron sulfur subunit B)
- SDHC (succinate dehydrogenase complex subunit C)
- SERF2 (small EDRK-rich factor 2)
- SGCE (sarcoglycan epsilon)
- SHQ1 (SHQ1, H/ACA ribonucleoprotein assembly factor)
- SLC25A38 (solute carrier family 25 member 38)
- SLC25A39 (solute carrier family 25 member 39)
- SLC29A2 (solute carrier family 29 member 2)
- SLF1 (SMC5/6 complex localization factor 1)
- SNX17 (sorting nexin 17)
- SOCS6 (suppressor of cytokine signaling 6)
- SOCS7 (suppressor of cytokine signaling 7)
- SOX4 (SRY-box transcription factor 4)
- SYNE4 (spectrin repeat containing nuclear envelope family member 4)
- SYTL3 (synaptotagmin like 3)
- TANC2 (tetratricopeptide repeat, ankyrin repeat and coiled-coil containing 2)
- TBC1D31 (TBC1 domain family member 31)
- TNFAIP1 (TNF alpha induced protein 1)
- TNFRSF12A (TNF receptor superfamily member 12A)
- TYW2 (tRNA wybutosine-synthesizing protein 2)
- UCHL5 (ubiquitin C-terminal hydrolase L5)
- UQCRFS1 (ubiquinol-cytochrome c reductase, Rieske iron-sulfur polypeptide 1)
- ZIC2 (Zic family zinc finger 2)
- ZMYND19 (zinc finger MYND-type containing 19)
- ZNF354B (zinc finger protein 354B)
- ZNF580 (zinc finger protein 580)
- ZNF584 (zinc finger protein 584)
- ZNF593 (zinc finger protein 593)
- ZNF664 (zinc finger protein 664)
- ZRANB1 (zinc finger RANBP2-type containing 1)
- ZUP1 (zinc finger containing ubiquitin peptidase 1)
- ZXDC (ZXD family zinc finger C)

Gene list: PAC-1
